Gene set: GSE206779 4 V 2 ANGIOTENSIN II MOUSE
Species: Mus musculus
Database: Enrichr library RummaGEO DrugPerturbations 2025
Study: GSE206779
Set type: genes differentially expressed after treatment with a drug or compound
Resource: https://rummageo.com/

Up-regulated or higher (151):
Ace, Adamts2, Add2, Akt3, Ankrd1, Anln, Anxa1, Apbb1ip, Arhgap15, Arhgap9, Arpc1b, Arpc2, Arpc5, Aspm, Atp10a, Atp8b2, B3galnt1, Bgn, Bicc1, Bmp2k, Bub1, C1qtnf6, Capza1, Casp8, Ccdc88b,
Ccn2, Ccnd1, Cd34, Cdca3, Cdr2, Cdt1, Chaf1b, Ckap2l, Clec5a, Clic1, Clic5, Clspn, Cnrip1, Col18a1, Col4a3, Dbf4, Dcn, Dcst2, Cit, Diaph3, Dlgap5, Dram1, Ecscr, Ect2, Elmo1,
Emilin1, Emp1, Emp3, En2, Enah, Ereg, Esyt1, F2r, Fam91a1, Fbln2, FCGR1A, Fras1, Frzb, Gas2l3, Gask1b, Gcnt1, Gprc5b, Grn, Hells, IFI27L2, Igf1, Ikzf1, Il21r, Iqgap3, Irag2,
Kif18b, Kif20a, KIF4A, Knstrn, Lamp1, Layn, Lum, Marcksl1, Matn2, Mcm5, Medag, Mis18bp1, Mki67, Msr1, Mtfr2, Mxd3, Myl6, Napepld, Ndc80, Nek2, Nid2, Nppb, Nupr1, Olfml1, Olfml3,
Pcsk5, Pdlim1, Pif1, Pimreg, Pla2g4a, Plcg2, Polh, Ppic, Prc1, Prkcd, Psat1, Ptk2b, Ptma, Rab13, Rab7b, Rab8b, Rbl1, Ripk3, Robo1, Sardh, Serpine2, SLC35G6, Slc66a3, Slc7a5, Slmap,
Smap1, Sox9, Spag5, Sparc, Spata6, Specc1, Srd5a3, Sri, Svep1, Synpo2l, Tbx15, Tceal9, Tgif1, Thbs1, Tifa, Tmem165, Lcp1, Tpm4, Tpx2, Trem2, Tspan6, Txndc12, Vcan, Vim, Wwtr1,
Zfp575

Down-regulated or lower (109):
Phkg1 Klhl38 Kcnj5 Slc25a34 Plxnb1 Khsrp Crhr2 Tnni3k Vdac1 Gid4 Pink1 Ank Cadm4 Pde4d Ptpn3 Slc25a42 Stum Fam174b Slc27a1 Klf15 Atp5f1a Abcc8 Hadha Bckdha Pank1
Gpt2 Epha4 Rpl3l Plekhb1 Ephx2 Aqp4 Ak4 Acadvl R3hdm4 Fdft1 Ric8b Lrtm1 Asb8 Atp2a2 Fgf16 Slc4a3 Slc5a6 Cfap61 Dlg1 Ppp1r26 Mmab Mtfp1 Sdha Entpd5 D2hgdh
Gstt1 Ccdc71l Asb15 Reep1 Suclg2 Hrc Aldh2 Anks4b Polr3gl Arel1 Cdc40 Akt2 Pkn2 Txlnb Stk35 Lrrc14b Dnaaf3 Triml2 Gfra3 Gcdh Fitm2 Pfkm Dele1 Camk2a Trmt5
Pcca Mrpl39 Reep5 Kcnv2 Osbpl2 Twnk Zscan20 Slc2a4 Zfpm2 Egln1 Agpat3 Tmem135 Tbc1d4 Etfdh E2f6 Asb14 Calcoco1 Mccc1 Gnpat Msh3 Slc26a6 Ttc38 Unc45b Kcnd2 P2ry1
Pitrm1 Pex11a Hpf1 Nipsnap2 As3mt Slc20a2 Synj2 Vwa8 Hdlbp
